Gene list: BRD-K62810658_PD 98059_A375_6.0_h_10.0_um
Species: Homo sapiens
Database: Harmonizome dataset LINCS L1000 CMAP Signatures of Differentially Expressed Genes for Small Molecules
Set type: small molecule perturbation
Association: gene-small molecule associations by differential expression of gene following small molecule perturbation
Measurement: gene expression by L1000 assay

Increased expression (2):
HSPA2 SOX2

Decreased expression (19):
- ACTN1 (actinin alpha 1)
- CD24 (CD24 molecule)
- CEMIP2 (cell migration inducing hyaluronidase 2)
- CYP1A1 (cytochrome P450 family 1 subfamily A member 1)
- DHRS2 (dehydrogenase/reductase 2)
- FZD7 (frizzled class receptor 7)
- HES1 (hes family bHLH transcription factor 1)
- ID3 (inhibitor of DNA binding 3)
- KRT7 (keratin 7)
- LEF1 (lymphoid enhancer binding factor 1)
- NPY (neuropeptide Y)
- PHLDA1 (pleckstrin homology like domain family A member 1)
- PPARG (peroxisome proliferator activated receptor gamma)
- RNF167 (ring finger protein 167)
- SLC1A4 (solute carrier family 1 member 4)
- STX1A (syntaxin 1A)
- THBS1 (thrombospondin 1)
- TM4SF1 (transmembrane 4 L six family member 1)
- XIST (X inactive specific transcript)
